Organism: Homo sapiens
Source: Harmonizome dataset CMAP Signatures of Differentially Expressed Genes for Small Molecules
Set type: small molecule perturbation
Association: gene-small molecule associations by differential expression of gene following small molecule perturbation
Measurement: gene expression by microarray

Increased expression (100):
- COL8A2 (collagen type VIII alpha 2 chain)
- S100A13 (S100 calcium binding protein A13)
- HOMER3 (homer scaffold protein 3)
- TPP1 (tripeptidyl peptidase 1)
- MAPK14 (mitogen-activated protein kinase 14)
- ERN2 (endoplasmic reticulum to nucleus signaling 2)
- PITX1 (paired like homeodomain 1)
- CDC42EP1 (CDC42 effector protein 1)
- TOP3B (DNA topoisomerase III beta)
- LBP (lipopolysaccharide binding protein)
- RGS10 (regulator of G protein signaling 10)
- ACTN2 (actinin alpha 2)
- SVEP1 (sushi, von Willebrand factor type A, EGF and pentraxin domain containing 1)
- LOC100286895 (cell division cycle 27 homolog pseudogene)
- GAMT (guanidinoacetate N-methyltransferase)
- HR (HR lysine demethylase and nuclear receptor corepressor)
- CD8A (CD8 subunit alpha)
- MTAP (methylthioadenosine phosphorylase)
- IFT38 (intraflagellar transport 38)
- ITGB4 (integrin subunit beta 4)
- RPLP2 (ribosomal protein lateral stalk subunit P2)
- MID1 (midline 1)
- NDUFA5 (NADH:ubiquinone oxidoreductase subunit A5)
- FGFR1 (fibroblast growth factor receptor 1)
- LEPR (leptin receptor)
- TM4SF1 (transmembrane 4 L six family member 1)
- RRAGD (Ras related GTP binding D)
- THRA (thyroid hormone receptor alpha)
- WDTC1 (WD and tetratricopeptide repeats 1)
- SIN3B (SIN3 transcription regulator family member B)
- RREB1 (ras responsive element binding protein 1)
- TLR2 (toll like receptor 2)
- PDGFB (platelet derived growth factor subunit B)
- ASPH (aspartate beta-hydroxylase)
- HMOX1 (heme oxygenase 1)
- CCPG1 (cell cycle progression 1)
- ALPG (alkaline phosphatase, germ cell)
- NMT2 (N-myristoyltransferase 2)
- APOM (apolipoprotein M)
- RUSC2 (RUN and SH3 domain containing 2)
- LOC647070
- NR2F1 (nuclear receptor subfamily 2 group F member 1)
- SOS2 (SOS Ras/Rho guanine nucleotide exchange factor 2)
- LHX2 (LIM homeobox 2)
- SETD1B (SET domain containing 1B, histone lysine methyltransferase)
- PTGDR2 (prostaglandin D2 receptor 2)
- SCN10A (sodium voltage-gated channel alpha subunit 10)
- RECQL5 (RecQ like helicase 5)
- TAOK1 (TAO kinase 1)
- ADAM12 (ADAM metallopeptidase domain 12)
- RABGAP1 (RAB GTPase activating protein 1)
- CYLD (CYLD lysine 63 deubiquitinase)
- TRD (T cell receptor delta locus)
- CAPN9 (calpain 9)
- OVGP1 (oviductal glycoprotein 1)
- SLC25A37 (solute carrier family 25 member 37)
- VAMP2 (vesicle associated membrane protein 2)
- CBX4 (chromobox 4)
- PIAS4 (protein inhibitor of activated STAT 4)
- ARHGAP35 (Rho GTPase activating protein 35)
- ZNF444 (zinc finger protein 444)
- ARHGEF17 (Rho guanine nucleotide exchange factor 17)
- RNASEH2B (ribonuclease H2 subunit B)
- LMO4 (LIM domain only 4)
- LPCAT4 (lysophosphatidylcholine acyltransferase 4)
- DOC2A (double C2 domain alpha)
- WFDC2 (WAP four-disulfide core domain 2)
- FGF4 (fibroblast growth factor 4)
- RBM12B (RNA binding motif protein 12B)
- GABRA2 (gamma-aminobutyric acid type A receptor subunit alpha2)
- AKR1C1 (aldo-keto reductase family 1 member C1)
- AKAP8L (A-kinase anchoring protein 8 like)
- PAPOLA (poly(A) polymerase alpha)
- PITX2 (paired like homeodomain 2)
- WDR62 (WD repeat domain 62)
- CD1E (CD1e molecule)
- RGS3 (regulator of G protein signaling 3)
- CAMK2G (calcium/calmodulin dependent protein kinase II gamma)
- INHBE (inhibin subunit beta E)
- TMEFF1 (transmembrane protein with EGF like and two follistatin like domains 1)
- HP (haptoglobin)
- ABI3BP (ABI family member 3 binding protein)
- ESR2 (estrogen receptor 2)
- KATNB1 (katanin regulatory subunit B1)
- JHY (junctional cadherin complex regulator)
- PACS1 (phosphofurin acidic cluster sorting protein 1)
- UBQLN4 (ubiquilin 4)
- SLC1A4 (solute carrier family 1 member 4)
- TUBGCP2 (tubulin gamma complex component 2)
- BBS9 (Bardet-Biedl syndrome 9)
- ZMIZ2 (zinc finger MIZ-type containing 2)
- HLA-C (major histocompatibility complex, class I, C)
- NME5 (NME/NM23 family member 5)
- GLRA1 (glycine receptor alpha 1)
- ATF3 (activating transcription factor 3)
- ST3GAL5 (ST3 beta-galactoside alpha-2,3-sialyltransferase 5)
- ALG12 (ALG12 alpha-1,6-mannosyltransferase)
- EDNRA (endothelin receptor type A)
- SCAI (suppressor of cancer cell invasion)
- GAL3ST4 (galactose-3-O-sulfotransferase 4)

Decreased expression (99):
- ACTR3B (actin related protein 3B)
- ADCY6 (adenylate cyclase 6)
- ADGRE5 (adhesion G protein-coupled receptor E5)
- AGPAT3 (1-acylglycerol-3-phosphate O-acyltransferase 3)
- ALDH1B1 (aldehyde dehydrogenase 1 family member B1)
- ARL15 (ARF like GTPase 15)
- ATAD5 (ATPase family AAA domain containing 5)
- AZI2 (5-azacytidine induced 2)
- BCL9 (BCL9 transcription coactivator)
- BMP4 (bone morphogenetic protein 4)
- C14orf93 (chromosome 14 open reading frame 93)
- CALCOCO1 (calcium binding and coiled-coil domain 1)
- CASZ1 (castor zinc finger 1)
- CCDC88C (coiled-coil and HOOK domain protein 88C)
- CCDC9 (coiled-coil domain containing 9)
- CCNE1 (cyclin E1)
- CEBPZ (CCAAT enhancer binding protein zeta)
- CFAP44 (cilia and flagella associated protein 44)
- CGREF1 (cell growth regulator with EF-hand domain 1)
- CHAF1B (chromatin assembly factor 1 subunit B)
- CHRM3 (cholinergic receptor muscarinic 3)
- CHST7 (carbohydrate sulfotransferase 7)
- CLDN9 (claudin 9)
- CLSPN (claspin)
- CPPED1 (calcineurin like phosphoesterase domain containing 1)
- CRLF1 (cytokine receptor like factor 1)
- CTDNEP1 (CTD nuclear envelope phosphatase 1)
- CWF19L1 (CWF19 like cell cycle control factor 1)
- DAPP1 (dual adaptor of phosphotyrosine and 3-phosphoinositides 1)
- DGCR11 (DiGeorge syndrome critical region gene 11)
- ELMO3 (engulfment and cell motility 3)
- F3 (coagulation factor III, tissue factor)
- FANCC (FA complementation group C)
- FEM1C (fem-1 homolog C)
- FOXRED2 (FAD dependent oxidoreductase domain containing 2)
- FRAT1 (FRAT regulator of Wnt signaling pathway 1)
- FZD4 (frizzled class receptor 4)
- GLB1L2 (galactosidase beta 1 like 2)
- GLI3 (GLI family zinc finger 3)
- GNL3LP1 (G protein nucleolar 3 like pseudogene 1)
- GPRC5C (G protein-coupled receptor class C group 5 member C)
- HAUS6 (HAUS augmin like complex subunit 6)
- HECTD3 (HECT domain E3 ubiquitin protein ligase 3)
- HIRA (histone cell cycle regulator)
- IL4R (interleukin 4 receptor)
- INPPL1 (inositol polyphosphate phosphatase like 1)
- JMJD4 (jumonji domain containing 4)
- KCTD20 (potassium channel tetramerization domain containing 20)
- KDELR1 (KDEL endoplasmic reticulum protein retention receptor 1)
- LRFN4 (leucine rich repeat and fibronectin type III domain containing 4)
- MAFB (MAF bZIP transcription factor B)
- MAFG (MAF bZIP transcription factor G)
- MCUB (mitochondrial calcium uniporter dominant negative subunit beta)
- METRN (meteorin, glial cell differentiation regulator)
- MRPL52 (mitochondrial ribosomal protein L52)
- MTG1 (mitochondrial ribosome associated GTPase 1)
- MTNAP1 (mitochondrial nucleoid associated protein 1)
- MUL1 (mitochondrial E3 ubiquitin protein ligase 1)
- NFE2L3 (NFE2 like bZIP transcription factor 3)
- NME6 (NME/NM23 nucleoside diphosphate kinase 6)
- NT5DC3 (5'-nucleotidase domain containing 3)
- NUS1P3 (NUS1 pseudogene 3)
- PCSK1N (proprotein convertase subtilisin/kexin type 1 inhibitor)
- PIBF1 (progesterone immunomodulatory binding factor 1)
- PLA2G3 (phospholipase A2 group III)
- POLR1HASP (POLR1H antisense, pseudogene)
- POLR3D (RNA polymerase III subunit D)
- PPP4R3B (protein phosphatase 4 regulatory subunit 3B)
- RFNG (RFNG O-fucosylpeptide 3-beta-N-acetylglucosaminyltransferase)
- RGP1 (RGP1 partner of RAB6A GEF complex)
- RNASEL (ribonuclease L)
- S100A4 (S100 calcium binding protein A4)
- SH2B3 (SH2B adaptor protein 3)
- SIRT6 (sirtuin 6)
- SLC16A2 (solute carrier family 16 member 2)
- SLC20A2 (solute carrier family 20 member 2)
- SLC31A2 (solute carrier family 31 member 2)
- SLC47A1 (solute carrier family 47 member 1)
- SLC68A1 (solute carrier family 68 member 1)
- SLCO4A1 (solute carrier organic anion transporter family member 4A1)
- SUZ12P1 (SUZ12 pseudogene 1)
- THAP4 (THAP domain containing 4)
- THNSL1 (threonine synthase like 1)
- TMEM127 (transmembrane protein 127)
- TMEM184B (transmembrane protein 184B)
- TMEM62 (transmembrane protein 62)
- TRABD (TraB domain containing)
- TRAPPC14 (trafficking protein particle complex subunit 14)
- UBA3 (ubiquitin like modifier activating enzyme 3)
- WDCP (WD repeat and coiled coil containing)
- WDR76 (WD repeat domain 76)
- YBX2 (Y-box binding protein 2)
- ZBED1 (zinc finger BED-type containing 1)
- ZNF141 (zinc finger protein 141)
- ZNF250 (zinc finger protein 250)
- ZNF324 (zinc finger protein 324)
- ZNF480 (zinc finger protein 480)
- ZNF7 (zinc finger protein 7)
- ZNF83 (zinc finger protein 83)

Set: ethoxyquin-3421
